Gene set: CRCGN013_HEPG2_24H:A05
Species: Homo sapiens
Database: Harmonizome dataset Carcinogenome Chemical Perturbation Carcinogenicity Signatures
Description: DMSO perturbation at 24 h in HEPG2 (Carcinogenome)
Set type: small molecule perturbation
Association: gene-small molecule perturbation associations by differential expression of gene following small molecule perturbation
Measurement: gene expression by L1000 assay

Increased expression (33):
PRR15L, KCNK1, IKBKE, EPHA3, ABHD4, GFOD1, MAP7, NOSIP, NT5DC2, TBP, CXCR4, MTERF3, MELK, SSBP2, POLE2, LCN2, KIF20A, CBR3, DCUN1D4, CCDC86, CHN1, MAP3K4, PPP2R5E, SRSF4, ZNF692,
BNIP3, MRPS2, MMS19, EIF2B1, SMARCD2, LZTR1, ABCF1, DDX5

Decreased expression (38):
- CDC20 (cell division cycle 20)
- CCNB2 (cyclin B2)
- TLCD3A (TLC domain containing 3A)
- ZNF586 (zinc finger protein 586)
- ZW10 (zw10 kinetochore protein)
- LDHD (lactate dehydrogenase D)
- HSD17B11 (hydroxysteroid 17-beta dehydrogenase 11)
- PCNA (proliferating cell nuclear antigen)
- CCNB1 (cyclin B1)
- ATP6V0B (ATPase H+ transporting V0 subunit b)
- PLK1 (polo like kinase 1)
- TM9SF2 (transmembrane 9 superfamily member 2)
- SLC35F2 (solute carrier family 35 member F2)
- ENOPH1 (enolase-phosphatase 1)
- TOMM34 (translocase of outer mitochondrial membrane 34)
- SLC7A5 (solute carrier family 7 member 5)
- MRPS16 (mitochondrial ribosomal protein S16)
- SNX11 (sorting nexin 11)
- XPNPEP1 (X-prolyl aminopeptidase 1)
- USP22 (ubiquitin specific peptidase 22)
- DERA (deoxyribose-phosphate aldolase)
- IGF2BP2 (insulin like growth factor 2 mRNA binding protein 2)
- IER3 (immediate early response 3)
- ATP6V1H (ATPase H+ transporting V1 subunit H)
- TLE1 (TLE family member 1, transcriptional corepressor)
- CDKN1B (cyclin dependent kinase inhibitor 1B)
- MTFR1 (mitochondrial fission regulator 1)
- CAB39 (calcium binding protein 39)
- FAIM (Fas apoptotic inhibitory molecule)
- NGRN (neugrin, neurite outgrowth associated)
- CDCA8 (cell division cycle associated 8)
- CRYZ (crystallin zeta)
- NUP93 (nucleoporin 93)
- SPINT2 (serine peptidase inhibitor, Kunitz type 2)
- ASAH1 (N-acylsphingosine amidohydrolase 1)
- CRELD2 (CRELD disulfide isomerase 2)
- CLIP2 (CAP-Gly domain containing linker protein 2)
- PRPF4 (pre-mRNA splicing tri-snRNP complex factor PRPF4)
